Organism: Homo sapiens
Source: Harmonizome dataset Tahoe Therapeutics Tahoe 100M Perturbation Atlas
Set type: drug perturbation
Association: gene-drug perturbation associations by differential expression of gene following drug perturbation
Measurement: gene expression by RNA-seq

Increased expression (100):
TMSB4X, EEF2, PYGB, FLNB, PDE4D, AHNAK, ADAM10, EGFR, TXNRD1, RPL3, GLI2, EZR, SMYD3, VCL, SRRM2, ENOX1, EEF1A1, LOC112694756, AGAP1, DUSP4, HDAC9, ZFAND3, TMEM65, SQSTM1, TGFBR3,
ANKRD11, PLXNA1, PTPRG, CAMTA1, NBEA, PRPF38B, SPTAN1, EIF4A2, LOXL3, NCEH1, PRELID2, ATP9B, KLF3, TRERF1, MINDY2, EFNA5, NFAT5, HIVEP2, PIWIL1, TJP1, AMOTL2, HNRNPA1, OGT, ANK2, PDGFC,
NBAS, TBC1D22A, SAMD4A, PPP3CA, EXT1, GSK3B, KDM3A, HSPA8, SREBF2, IGF1R, GBE1, ZBTB20, PKM, EIF4B, PGK1, HDLBP, RBM39, NONO, FOXP1, TRIO, DSCAM, IMMP2L, APP, BTBD9, LPP,
MACF1, MAP3K14, YEATS2, BIRC6, PTTG1IP, RTN4, NCKAP1, SYNCRIP, PAN3, GSE1, DIDO1, HSPA9, RERE, MGAT5, HNRNPU, DIP2C, ENTPD6, LUC7L2, CEP250, ZEB1, BMP2K, UBR5, DYNC1H1, MICAL2, ADAR

Decreased expression (100):
GAPDH, PTMA, HSP90B1, RPS6, CPED1, SCD, HSPA5, TPT1, RBMS3, RPS8, SSBP2, HSP90AA1, BMP10, CITED2, RPLP1, HSPB1, HMGA1, SMC4, CCND1, RPL34, NUCKS1, GNAS, FTL, RFC3, TOP2A,
RPL31, ERO1A, PDIA3, LOC102724023, ENO2, DIAPH3, RPS19, HSPD1, RPL19, RPL32, RPL36, PFN1, MT2A, RAB7A, RPLP0, RPLP2, RPL8, RPL35A, MKI67, RPS3, CENPE, RPS5, RPS2, SLC1A3, RPS23,
POTEF, RPS11, RPL28, ARL6IP1, RPL12, QKI, TAF1D, RPS16, PDE4B, RBPJ, S100A9, RPS25, PPDPF, RPL9, ECT2, NOP58, HMGB1, TMSB10, CENPF, CYB5B, CAMKMT, P4HB, RPL37A, CSE1L, LRPPRC,
SEPTIN7, RPS27A, LCORL, RPL26, PRDX2, S100A10, VIM, TM4SF1, ZNF207, RPL5, RPS13, TUBB4B, ZFP36L1, NT5C2, SMURF2, RPS14, EIF5B, FAM162A, DNAJC3, RPS10, ATAD2, RPS29, TUBA1B, HELZ, MEIS2

Set: DTP3_SNU-1
DTP3 perturbation in SNU-1 cell line (Tahoe Therapeutics)
